Organism: Homo sapiens
Source: Enrichr library LINCS L1000 Chem Pert
Set type: genes differentially expressed after treatment with a drug or compound
Resource: https://clue.io/

Up-regulated or higher (44):
ACD ADAP1 AGL AKR1C3 BAG3 CALU CDH3 CDK13 CEP104 CINP CNTFR COPS7B CPOX CPSF4 CSNK1A1 CTNNAL1 CXCR4 DIMT1 HDGFL3 HGD HSPA13 HUS1 IFNAR1 IGHM IL5RA
ITCH ITGB3BP KANSL1L KCNK7 KRT5 LAMP2 LINC00115 MOG NOX4 P2RY13 PMVK RAP2A TAPBPL TJAP1 UBR7 ZNF407 ZNF451 ZXDB ZXDC

Down-regulated or lower (44):
ACOX1, ADRA1A, ANK2, APOE, AREG, ARL4C, ARPP19, ATP6V1D, ATXN7L1, B4GALT7, B9D2, BBS4, CA5BP1, CALD1, CCL5, CD27, CDKN2A, CEP135, CLDN7, COL8A1, DHRS2, DOCK6, EHD1, EHMT1, ERBIN,
FZD1, GLP2R, GNL3L, GULP1, KCNK5, NALF2, NFIL3, NOS3, NOTCH2, OXA1L, PPP1R17, PRB1, PVRIG, QTMAN, REX1BD, SIRT5, SUB1, ZSCAN18, ZSCAN2

Set: CPC005 HA1E 24H-clebopride maleate-10.0
